Gene set: CP-863187-7508
Species: Homo sapiens
Database: Harmonizome dataset CMAP Signatures of Differentially Expressed Genes for Small Molecules
Set type: small molecule perturbation
Association: gene-small molecule associations by differential expression of gene following small molecule perturbation
Measurement: gene expression by microarray

Increased expression (100):
F3 STMN1 AIM2 GADD45G CLCN7 DDX52 PDE3B SLC30A5 NUDT18 NNT ARHGDIG ANKEF1 ARHGAP4 SETD4 PIGQ GLRX3 CNPPD1 PDE4A RAB3IL1 RPS28 BRF2 ARTN RPL10L TMPRSS4 LARP6
APBB3 NPFFR1 CALHM2 MED16 SOX9 IGL MSMB USB1 CWF19L1 MBOAT7 TRAIP FAABTP HOXC4 C22orf46P POMGNT1 NUP62CL CDYL MAP3K7 WAS SOD2 CHST7 C5 MRM1 POMT2 SLC7A8
TRIM3 MID2 APC AKAP17A ERN2 TAF9B PTTG3P TNFRSF25 XPO7 ZMIZ2 AFF1 ASAP3 GRB10 BMP1 LOC730101 SENP3 BRCA2 PLCG1 TADA2A PSPH SEMA4A CHKB GLS2 SOCS5 TMC6
ZNF821 STAT5B DEPDC5 ACBD4 TCTN2 PEX1 SLC25A37 ZNF79 SLC48A1 CLDN3 MCM3AP GAS6 IKBKE CRK TPD52 GJB3 EHD2 THBS3 MAFB DIAPH2 CCDC93 ABCG1 SMG6 AK2 HLA-J

Decreased expression (96):
A4GALT, ADCY7, ARHGEF1, ARID3B, ARSB, ASH1L, ATAD5, B3GNT4, BBC3, BCORL1, BIRC7, BST1, CALCB, CAMK1, CD79B, CDH10, CDK20, CDK3, CEL, CHRM3, CHRNA6, CNGB3, CRLF1, DAGLA, DEF6,
DIXDC1, DNAJA4, EFNA3, EFNB3, EML4, EPN1, EXD3, FAM114A2, FBXL2, FBXL8, FBXO31, FER, GAN, GEMIN8, GFI1, GUF1, H1-3, H2BC11, HIRA, IL15RA, IQSEC2, IRF1, IRF6, ITPKA, JAM3,
JMJD4, KANK3, KPTN, KREMEN2, KRT75, LPAR3, MAL, MAP3K20, MINDY3, MXRA8, NHEJ1, OSGEPL1, PCDHGA9, PPEF1, PPP1R3C, PRR14L, PRR4, PYHIN1, RAB35, RAB36, RAB3D, RANBP17, RBFOX1, RNF19A, RNF43,
S100A9, SAMHD1, SCARA3, SLC1A2, SLN, SPEG, SUV39H2, TASL, TDRD1, THRAP3, TUBA3C, VAX2, VCPIP1, VIPR1, ZAP70, ZCWPW1, ZFHX2, ZIC4, ZNF358, ZNF365, ZNF471
